Organism: Homo sapiens
Source: Harmonizome dataset Tahoe Therapeutics Tahoe 100M Perturbation Atlas
Set type: drug perturbation
Association: gene-drug perturbation associations by differential expression of gene following drug perturbation
Measurement: gene expression by RNA-seq

Increased expression (100):
- TRIO (trio Rho guanine nucleotide exchange factor)
- AKAP12 (A-kinase anchoring protein 12)
- ABCA1 (ATP binding cassette subfamily A member 1)
- KCNMA1 (potassium calcium-activated channel subfamily M alpha 1)
- DLG1 (discs large MAGUK scaffold protein 1)
- NAV2 (neuron navigator 2)
- FLNB (filamin B)
- PLAT (plasminogen activator, tissue type)
- PODXL (podocalyxin like)
- MYOF (myoferlin)
- ATP13A3 (ATPase 13A3)
- OGA (O-GlcNAcase)
- SPARC (secreted protein acidic and cysteine rich)
- BNIP3L (BCL2 interacting protein 3 like)
- SLC39A11 (solute carrier family 39 member 11)
- RUNX1 (RUNX family transcription factor 1)
- PRELID2 (PRELI domain containing 2)
- LOXL2 (lysyl oxidase like 2)
- HSP90B1 (heat shock protein 90 beta family member 1)
- ELL2 (elongation factor for RNA polymerase II 2)
- CD109 (CD109 molecule)
- YEATS2 (YEATS domain containing 2)
- NFE2L1 (NFE2 like bZIP transcription factor 1)
- GOLGA4 (golgin A4)
- SIPA1L3 (signal induced proliferation associated 1 like 3)
- NDRG1 (N-myc downstream regulated 1)
- P4HA1 (prolyl 4-hydroxylase subunit alpha 1)
- ERRFI1 (ERBB receptor feedback inhibitor 1)
- ANKRD11 (ankyrin repeat domain 11)
- INSIG2 (insulin induced gene 2)
- ZNF292 (zinc finger protein 292)
- HSP90AB1 (heat shock protein 90 alpha family class B member 1)
- ESYT2 (extended synaptotagmin 2)
- OPTN (optineurin)
- C1D (C1D nuclear receptor corepressor)
- LUC7L3 (LUC7 like 3 pre-mRNA splicing factor)
- SBF2 (SET binding factor 2)
- AFDN (afadin, adherens junction formation factor)
- AKT3 (AKT serine/threonine kinase 3)
- MYH9 (myosin heavy chain 9)
- SP3 (Sp3 transcription factor)
- EGLN1 (egl-9 family hypoxia inducible factor 1)
- SEPTIN9 (septin 9)
- SHB (SH2 domain containing adaptor protein B)
- GBE1 (1,4-alpha-glucan branching enzyme 1)
- WDFY1 (WD repeat and FYVE domain containing 1)
- SRRM2 (serine/arginine repetitive matrix 2)
- STC1 (stanniocalcin 1)
- MSN (moesin)
- ARHGAP12 (Rho GTPase activating protein 12)
- AGPAT5 (1-acylglycerol-3-phosphate O-acyltransferase 5)
- CDK18 (cyclin dependent kinase 18)
- SLC5A3 (solute carrier family 5 member 3)
- ANKRD36 (ankyrin repeat domain 36)
- SLC22A23 (solute carrier family 22 member 23)
- ZEB1 (zinc finger E-box binding homeobox 1)
- TNKS (tankyrase)
- FBN1 (fibrillin 1)
- NBAS (NBAS subunit of NRZ tethering complex)
- NCOR2 (nuclear receptor corepressor 2)
- MLLT10 (MLLT10 histone lysine methyltransferase DOT1L cofactor)
- FRMD4A (FERM domain containing 4A)
- FNIP1 (folliculin interacting protein 1)
- AGAP1 (ArfGAP with GTPase domain, ankyrin repeat and PH domain 1)
- AFF3 (ALF transcription elongation factor 3)
- SPTBN1 (spectrin beta, non-erythrocytic 1)
- KMT2E (lysine methyltransferase 2E (inactive))
- UBA6 (ubiquitin like modifier activating enzyme 6)
- AHNAK2 (AHNAK nucleoprotein 2)
- WDR26 (WD repeat domain 26)
- FOSL1 (FOS like 1, AP-1 transcription factor subunit)
- PGK1 (phosphoglycerate kinase 1)
- PDK3 (pyruvate dehydrogenase kinase 3)
- DDIT4 (DNA damage inducible transcript 4)
- APP (amyloid beta precursor protein)
- KLF7 (KLF transcription factor 7)
- PDXK (pyridoxal kinase)
- PSD3 (pleckstrin and Sec7 domain containing 3)
- YWHAG (tyrosine 3-monooxygenase/tryptophan 5-monooxygenase activation protein gamma)
- SQSTM1 (sequestosome 1)
- MTR (5-methyltetrahydrofolate-homocysteine methyltransferase)
- MT2A (metallothionein 2A)
- NAP1L1 (nucleosome assembly protein 1 like 1)
- MYL6 (myosin light chain 6)
- DPYSL2 (dihydropyrimidinase like 2)
- CYLD (CYLD lysine 63 deubiquitinase)
- PLEKHA2 (pleckstrin homology domain containing A2)
- USP34 (ubiquitin specific peptidase 34)
- ADAM17 (ADAM metallopeptidase domain 17)
- RNMT (RNA guanine-7 methyltransferase)
- SET (SET nuclear proto-oncogene)
- PBX3 (PBX homeobox 3)
- AUTS2 (activator of transcription and developmental regulator AUTS2)
- BACE2 (beta-secretase 2)
- MXI1 (MAX interactor 1, dimerization protein)
- SH3BP5 (SH3 domain binding protein 5)
- SETD5 (SET domain containing 5)
- ZNRF1 (zinc and ring finger 1)
- POFUT4 (protein O-fucosyltransferase 4)
- ITPR3 (inositol 1,4,5-trisphosphate receptor type 3)

Decreased expression (100):
- GAPDH (glyceraldehyde-3-phosphate dehydrogenase)
- HSPA5 (heat shock protein family A (Hsp70) member 5)
- TMSB10 (thymosin beta 10)
- MAP1B (microtubule associated protein 1B)
- IGFBP3 (insulin like growth factor binding protein 3)
- LOX (lysyl oxidase)
- SAMD9 (sterile alpha motif domain containing 9)
- IFIT3 (interferon induced protein with tetratricopeptide repeats 3)
- RIGI (RNA sensor RIG-I)
- S100A10 (S100 calcium binding protein A10)
- RSAD2 (radical S-adenosyl methionine domain containing 2)
- MEIS2 (Meis homeobox 2)
- VIM (vimentin)
- ABL2 (ABL proto-oncogene 2, non-receptor tyrosine kinase)
- MX2 (MX dynamin like GTPase 2)
- MARCKS (myristoylated alanine rich protein kinase C substrate)
- IFI16 (interferon gamma inducible protein 16)
- TFPI (tissue factor pathway inhibitor)
- LOC112694756 (uncharaterized LOC112694756)
- HLA-B (major histocompatibility complex, class I, B)
- IFITM3 (interferon induced transmembrane protein 3)
- DCBLD2 (discoidin, CUB and LCCL domain containing 2)
- STAT1 (signal transducer and activator of transcription 1)
- VCL (vinculin)
- IFIH1 (interferon induced with helicase C domain 1)
- ZC3HAV1 (zinc finger CCCH-type containing, antiviral 1)
- ANXA2 (annexin A2)
- PARP14 (poly(ADP-ribose) polymerase family member 14)
- SUCNR1 (succinate receptor 1)
- CD44 (CD44 molecule (IN blood group))
- FTL (ferritin light chain)
- SLC38A1 (solute carrier family 38 member 1)
- HLA-C (major histocompatibility complex, class I, C)
- IFIT2 (interferon induced protein with tetratricopeptide repeats 2)
- IFITM1 (interferon induced transmembrane protein 1)
- SP100 (SP100 nuclear body protein)
- S100A6 (S100 calcium binding protein A6)
- DIRAS3 (DIRAS family GTPase 3)
- UBC (ubiquitin C)
- ABI3BP (ABI family member 3 binding protein)
- NAV1 (neuron navigator 1)
- SOD2 (superoxide dismutase 2)
- FN1 (fibronectin 1)
- RPL35A (ribosomal protein L35a)
- SAMD9L (sterile alpha motif domain containing 9 like)
- FSTL1 (follistatin like 1)
- GNB4 (G protein subunit beta 4)
- GNAS (GNAS complex locus)
- SH3KBP1 (SH3 domain containing kinase binding protein 1)
- MBNL1 (muscleblind like splicing regulator 1)
- ZNFX1 (zinc finger NFX1-type containing 1)
- RPS6KC1 (ribosomal protein S6 kinase C1)
- TUBB (tubulin beta class I)
- ACTG1 (actin gamma 1)
- PRSS23 (serine protease 23)
- ZSWIM6 (zinc finger SWIM-type containing 6)
- RAB7A (RAB7A, member RAS oncogene family)
- WARS1 (tryptophanyl-tRNA synthetase 1)
- ITGB1 (integrin subunit beta 1)
- ACTN4 (actinin alpha 4)
- VDAC1 (voltage dependent anion channel 1)
- KCNQ5 (potassium voltage-gated channel subfamily Q member 5)
- FNDC3A (fibronectin type III domain containing 3A)
- CANX (calnexin)
- TPT1 (tumor protein, translationally-controlled 1)
- HSPB1 (heat shock protein family B (small) member 1)
- FBXO11 (F-box protein 11)
- RTN4 (reticulon 4)
- GNB1 (G protein subunit beta 1)
- MAP4K4 (mitogen-activated protein kinase kinase kinase kinase 4)
- RASAL2 (RAS protein activator like 2)
- COL8A1 (collagen type VIII alpha 1 chain)
- NPR2 (natriuretic peptide receptor 2)
- TAX1BP1 (Tax1 binding protein 1)
- ATP1B1 (ATPase Na+/K+ transporting subunit beta 1)
- ISG15 (ISG15 ubiquitin like modifier)
- TUBB4B (tubulin beta 4B class IVb)
- BSG (basigin (Ok blood group))
- CALR (calreticulin)
- CALM1 (calmodulin 1)
- DKK1 (dickkopf Wnt signaling pathway inhibitor 1)
- TXNIP (thioredoxin interacting protein)
- LGALS1 (galectin 1)
- CSTB (cystatin B)
- ARPC5 (actin related protein 2/3 complex subunit 5)
- TAGLN2 (transgelin 2)
- RPL34 (ribosomal protein L34)
- PLXNA2 (plexin A2)
- ARF1 (ARF GTPase 1)
- SON (SON DNA and RNA binding protein)
- SMURF2 (SMAD specific E3 ubiquitin protein ligase 2)
- H3-3B (H3.3 histone B)
- BRIP1 (BRCA1 interacting DNA helicase 1)
- FTH1 (ferritin heavy chain 1)
- CKAP4 (cytoskeleton associated protein 4)
- BMPR2 (bone morphogenetic protein receptor type 2)
- CDK12 (cyclin dependent kinase 12)
- PCDH7 (protocadherin 7)
- B2M (beta-2-microglobulin)
- CCND1 (cyclin D1)

Gene list: Glasdegib_A-172
Glasdegib perturbation in A-172 cell line (Tahoe Therapeutics)
